Gene list: AMY2B
Species: Homo sapiens
Database: Harmonizome dataset LINCS L1000 CMAP CRISPR Knockout Consensus Signatures
Description: amylase, alpha 2B (pancreatic). Amylases are secreted proteins that hydrolyze 1,4-alpha-glucoside bonds in oligosaccharides and polysaccharides, and thus catalyze the first step in digestion of dietary starch and glycogen. The human genome has a cluster of several amylase genes that are expressed at high levels in either salivary gland or pancreas. This gene encodes an amylase isoenzyme produced by the pancreas. [provided by RefSeq, Jun 2013] (NCBI Entrez Gene Database, 280)
Link: https://ncbi.nlm.nih.gov/gene/280
Set type: gene perturbation
Association: gene-gene associations by differential expression of gene A following perturbation of gene B
Measurement: gene expression by L1000 assay

Increased expression (249):
SERPINA1, CA2, PAK1, CAMK2N1, RPS4Y1, GATM, TMT1A, ENPP2, MAGEA3, FGFR3, SYT1, XPO7, SNAP25, IGFBP5, CCP110, OLFM1, SLC3A1, SELENOP, DEFB1, CRYBG1, CHGB, GNAS, SERPINF1, TMEM176B, SPARCL1,
ALDOB, COPS7A, MAGEA12, C14orf132, GPI, GATA2, NR2F1, VSNL1, A2M, AQP1, NR2F2, DCXR, ANPEP, MEIS1, SERPINA3, RGS5, IFIT1, SLC6A15, ACOT7, ZNF185, DNAJC6, CXCL10, NUSAP1, CYP4F3, S100A2,
SERPINA5, CDKN1B, TMX4, SPARC, CYP26B1, TMEM176A, COL6A1, ASPN, SLC6A8, CRISP3, SLC27A2, NME4, DNAJA3, ACVR1B, AKR1C3, SFRP1, SV2B, PAH, UMOD, SLC31A2, SSX2IP, STMN2, GGH, ATP6V1A, CSTA,
SERPINA6, CRIP2, MGAM, MAOB, L1CAM, SEC14L1, PCOLCE2, SCNN1A, S100A7, GARRE1, PXMP2, LAGE3, CLDN10, HSD17B2, CLNS1A, NFKBIE, SH3BP4, ABHD10, GLUL, NID1, HEY1, IMPA2, GSTA1, CD93, TSPAN8,
MT2A, TCN1, TMSB15A, SORL1, COL6A2, CIAO3, SPR, MAFB, PBK, SYNE2, HOXC6, THY1, LRRC17, CHPT1, SPATS2L, VCAM1, DPYD, MT1HL1, RIDA, EXO1, GRB7, LAMP5, SELL, CLU, CPOX,
PDZK1, PLCL2, KDM5D, ACAT1, FMR1, CADPS2, SORD, UQCRC2, RAB40B, TM4SF4, AKT3, ACSL4, KCNJ15, PCCB, PRPS2, KRT5, SOBP, OXA1L, MAB21L2, STXBP2, TBC1D1, MT1G, TPX2, HBB, HLA-DRA,
CD58, SCGB2A1, NEAT1, ANO10, MT1H, SLC12A1, ACTA2, PNMA8A, MGST3, EVL, GALNT12, PTPN3, COQ8A, UGT2B15, FCER1A, IFI44L, C7, G3BP1, INSR, BLNK, PEBP1, SPOCK1, OGDHL, GLUD2, WFDC1,
GBA1LP, AHCY, AOC1, STC1, GNE, SLC17A3, UQCRC1, C1orf115, PTGS2, ATXN1, KNG1, SPRR1B, ITPK1, HSD11B2, TRHDE, MAGEA1, PRPF4, PSME1, INA, FXYD3, PRSS3, FXYD2, VAMP7, CLEC11A, BRCA1,
SERPINF2, CETN2, PI3, SMCO4, FKBP5, LGALS3BP, RMI1, RMND5A, CPD, SHMT1, ANXA1, COL15A1, DAXX, CHP1, GAS1, SLC22A4, AGTR1, B4GALT5, SHROOM2, ELAVL4, GREM1, COBLL1, GLRX5, MAL, PLCB1,
ZFP36L2, DKK1, CCNE2, ATP1A1, DAZAP2, SLC25A5, H1-10, SYNJ1, GULP1, MUC5B, HMGCS2, CIAPIN1, TCF4, LANCL1, COL18A1, PCOLCE, BMERB1, STOM, AOX1, ARHGEF40, SLC37A4, PDP1, PFN2, ALB

Decreased expression (250):
PRR7 XIC WSB1 CASP10 AMIGO2 ATF3 MEF2C SFRP4 MYO6 HSPB8 FOSB IFRD1 EFNB2 CXCL8 AZGP1 GLS SLC7A5 TFPI2 CCN2 ITPR3 LBH IER5 POSTN NVL CCNA2
ADI1 TXNDC9 SPRY1 NKX2-1 CHI3L2 CLDN4 MALL CITED2 NMB H2BC12 BMP2 TNNC2 GTPBP8 TTN CHI3L1 PFDN4 GNG11 CHAC1 TARP CAVIN1 POU2AF1 IKZF1 BHLHE41 NRIP3 CHRNA1
HMOX1 RND3 MDK GSAP IL6R PLK2 PGGHG ENAH ACTC1 PPBP HOMER3 TSPOAP1 LIMCH1 CELF2 GADD45A NUCB2 SLAMF7 DYNLL1 PYCARD IRX5 DYNC1LI2 PGC RESF1 KCNK12 LXN
SIK1 GLIPR1 PPP1R15A LCN2 IKBKE ZC3H12A GDPD5 MYBPC2 OLFML2A ZNF91 SLC7A11 TM4SF1 SPRY2 KIF2C KRT19 COL9A2 NCAM1 GCNT3 ZSCAN18 IARS2 VPS37B ARAP2 TNNI2 PBXIP1 HACD1
CRLF1 STK26 PHLDA2 ICAM2 AKR1B1 PIEZO1 USP47 RRBP1 ACTA1 NR4A1 PAEP MT1M CCT6A LPCAT1 CKM PLEKHB1 LY96 TSPYL5 VEGFA CCL20 STAP2 PON3 KANK1 CD79B LGMN
TTC9 ZNF593 TNNC1 DUSP4 MMP1 TRIM16 SLN AIM2 QSOX1 WEE1 CTSS LGR5 LYPD1 HOPX P3H2 MBL2 ZNF432 CTH SV2C PLCXD1 S100A11 KDM3A CYBB ASNS MAFF
OGFRL1 HSPB7 AKIRIN1 ATP1A2 TUBA4A DDX3X ABHD4 PLIN1 ECM1 LIF NQO1 NR4A2 EGR1 TES KLF2 ATP2B1 SEC61G OSBPL10 HBEGF ABCC3 DUSP5 CTSZ SLC39A8 FASTKD1 FUT8
GFOD3P RGS16 PLEKHM1 TMEM185B HSPA1A AMOTL2 SELENOW ESR1 MUC4 HAT1 BANK1 INHBB CREB1 DPP4 OXTR TMC6 TNF RUFY2 EIF2AK3 HAS2 CD34 CLIC1 APOC1 REL PTPRE
SEL1L3 ANXA3 PTP4A3 SCAMP4 PLAAT3 ELL2 ALOX15B ESYT1 DNAJC7 YARS1 PPP2R5E MYL11 TNFRSF17 CRYAB SERPINB8 HMGN3 CPM CALCA TARS1 INSL3 GZMA KLF6 CXCL5 CLGN PLEKHA4
PPIE HSPA5 LSM5 MYC PAM NT5E FABP4 PKP2 PIEZO2 UPP1 CD320 IL17B NEDD9 VLDLR TMEM14B TMEM255A TAX1BP3 SSB PPP1R13L CYRIA MYH3 MB OAZ1 ADGRG2 PSMC6
